# CPC018 NPC 24H-nifedipine-10.0

Organism: Homo sapiens
Source: Enrichr library LINCS L1000 Chem Pert
Set type: genes differentially expressed after treatment with a drug or compound
Resource: https://clue.io/

Up-regulated or higher (36):
GNPDA1, CLCNKB, CYFIP1, FOXO3, PPP1R7, CSNK1A1, CPA2, CALM1, RPA1, NIBAN1, DENR, NPEPL1, PLXNC1, UTP25, PRDM2, AP3S2, LPAR2, CR2, PSD4, ITIH4, NUMA1, POU4F2, CYP1A2, POU4F3, CHCHD7,
COX7C, NPR2, REEP4, ALDOB, NRG1, EDA2R, FOXF1, ARHGAP35, PLXNB2, LINC00472, BICC1

Down-regulated or lower (43):
- ABHD2 (abhydrolase domain containing 2, acylglycerol lipase)
- ALDH9A1 (aldehyde dehydrogenase 9 family member A1)
- ALDOA (aldolase, fructose-bisphosphate A)
- APMAP (adipocyte plasma membrane associated protein)
- B4GALT7 (beta-1,4-galactosyltransferase 7)
- BCLAF1 (BCL2 associated transcription factor 1)
- BMAL1 (basic helix-loop-helix ARNT like 1)
- BRCA2 (BRCA2 DNA repair associated)
- BSPRY (B-box and SPRY domain containing)
- CLEC1B (C-type lectin domain family 1 member B)
- CMPK1 (cytidine/uridine monophosphate kinase 1)
- COL8A1 (collagen type VIII alpha 1 chain)
- CPNE3 (copine 3)
- CREBL2 (cAMP responsive element binding protein like 2)
- DDOST (dolichyl-diphosphooligosaccharide--protein glycosyltransferase non-catalytic subunit)
- DHRS2 (dehydrogenase/reductase 2)
- EDAR (ectodysplasin A receptor)
- FOXG1 (forkhead box G1)
- GYG2 (glycogenin 2)
- HHEX (hematopoietically expressed homeobox)
- HNRNPH2 (heterogeneous nuclear ribonucleoprotein H2)
- JPT2 (Jupiter microtubule associated homolog 2)
- LSR (lipolysis stimulated lipoprotein receptor)
- NR0B2 (nuclear receptor subfamily 0 group B member 2)
- NRIP1 (nuclear receptor interacting protein 1)
- NTRK2 (neurotrophic receptor tyrosine kinase 2)
- PAF1 (PAF1 component of Paf1/RNA polymerase II complex)
- PDGFRL (platelet derived growth factor receptor like)
- PLXND1 (plexin D1)
- SASH3 (SAM and SH3 domain containing 3)
- SGCB (sarcoglycan beta)
- SYT1 (synaptotagmin 1)
- TBC1D1 (TBC1 domain family member 1)
- TBX2 (T-box transcription factor 2)
- VEGFA (vascular endothelial growth factor A)
- ZNF586 (zinc finger protein 586)
- ZNF821 (zinc finger protein 821)
- ZNF83 (zinc finger protein 83)
- ZSCAN18 (zinc finger and SCAN domain containing 18)
- ZSCAN2 (zinc finger and SCAN domain containing 2)
- ZSCAN5A (zinc finger and SCAN domain containing 5A)
- ZSWIM1 (zinc finger SWIM-type containing 1)
- ZWILCH (zwilch kinetochore protein)
